Organism: Homo sapiens
Source: Enrichr library LINCS L1000 Chem Pert
Set type: genes differentially expressed after treatment with a drug or compound
Resource: https://clue.io/

Up-regulated or higher (216):
FNBP1, NR3C1, KANSL2, IGHM, ANXA11, ALDH3A1, HHLA1, DPF2, TDRD3, CCL25, GPR22, CLPX, RER1, ATP5F1D, COL1A1, AMT, DLEC1, AURKA, TSKU, MELK, ENPP1, AP2S1, ARL4C, AASS, CCR9,
ITGA4, SPICE1, THAP1, TCP10L3, APEH, BBX, ASRGL1, WASHC3, NREP, OR10H2, FBXO9, REEP4, PHKB, MPIG6B, PAX4, KHDRBS1, CD93, ENTREP3, ALDOB, PAGR1, PMAIP1, HERC6, NABP1, DSG2, PLCB3,
ELAVL1, CCDC144A, PLCE1, GINS2, MAGEB2, DPM2, AQP1, C11orf71, PRCP, ITGB3, ATG12, GOLGA2, MTCL1, DICER1, KIF5C, CCKBR, EN1, HGD, CACNB2, CD4, ASPH, PKP3, APOE, LLPH, KDM4A,
RBM15B, CEACAM21, BATF, CDK13, HEMK1, PMS2P5, ATP1A1, PRELP, ALX3, RITA1, POLD4, TAFAZZIN, HNF4G, CCDC59, XK, CA4, NOP16, COPZ2, NRG1, SLC27A3, FN1, AP3S2, INVS, HSPH1, APMAP,
ITPK1, GPATCH1, DAZAP2, ESR1, C11ORF48, CTNNAL1, TBC1D1, CBFA2T2, KDM4C, SIGLEC8, ARL6IP1, WSB2, CNTN1, GYS1, ACTG1, CAPN10, CENPC, RFC2, ITPR3, RETREG2, DERA, HNRNPAB, WNT7A, TLCD3A, CDHR1,
DTNB, ADAMTS7, ARHGAP35, BHLHE40, EVL, NOS3, BCL6, PTMA, PTK2B, ADCYAP1, ARHGAP19, ARHGAP33, RAD50, AMZ2, ANXA2P2, ARRB2, AKAP9, REEP5, CPD, TBC1D9, CEP76, BCL2L14, EML3, AKR1B1, HDAC6,
UBQLN2, ERLIN1, LAP3, GALNS, EED, HOXB8, CDC14B, FAM149B1, SLC19A4P, CALM3, OPRM1, CEP104, REG1CP, FOXC2, ICAM1, MNAT1, EPOR, ENDOU, ACTB, UBE2C, ZNF586, TRIM13, AMPD1, CD44, FBXL12,
DKFZP434A062, PRPF18, BSPRY, ATP6V0A1, AKAP8L, DKK3, EP300, JPT2, FOXO1, TMEM230, VWA7, SIRT3, CCND1, NR0B2, NABP2, FAM135A, ADH5, PHGDH, C5, GTF3C2, TMEM97, AOX1, HLA-DRA, CTF1, HSP90B1,
ADCY2, ARHGAP22, KIAA0319, NEMP1, GRIK1, CFH, APOO, CDH3, AMPD2, TAF4, SYNGR3, ITGB4, ANKRD36BP2, CLEC16A, CMAS, NOTCH1

Down-regulated or lower (77):
AAMDC, ABCE1, ADAM22, ARID5B, ASGR1, ATF4, ATF7IP, ATP6V0A2, ATP8A1, B9D2, BBS4, BLMH, BTG3, CARD10, CASP3, CCDC33, CCDC92, CD1E, CD52, CDC14A, CDC34, CDK10, CEP164, CFLAR, CHKA,
CHRD, COPE, COX5A, CRYBB1, CSF1R, CSNK2A1, CSPG4, CTAG2, CTAGE11P, CTDSP2, CTDSPL, CUEDC1, CYB5R2, CYFIP2, DAG1, DAXX, DCAF6, DDAH1, EGOT, ELMO1, EPHA4, ERG28, EVA1B, EYA2, FAM174B,
GGA1, GOLPH3, HBB, HBS1L, ID3, ID4, ITIH4, JMJD6, LIPA, LSR, LYRM1, NAV2, NR1H2, NUP133, OGDH, PCM1, PDE4DIP, PIK3R4, PPFIBP2, PPIA, PPP1R17, PPP2R3C, PTPN22, RADX, RTN2,
SLC75A1, USP6NL

Gene list: CPC006 HA1E 6H-chemistry 2804-10.0
